# CRCGN016_MCF10A.WT.HP_24H:A04

Organism: Homo sapiens
Source: Harmonizome dataset Carcinogenome Chemical Perturbation Carcinogenicity Signatures
Set type: small molecule perturbation
Association: gene-small molecule perturbation associations by differential expression of gene following small molecule perturbation
Measurement: gene expression by L1000 assay

DMSO perturbation at 24 h in MCF10A.WT.HP (Carcinogenome)

Increased expression (19):
- RRS1 (regulator of ribosome synthesis 1)
- CDCA4 (cell division cycle associated 4)
- TSEN2 (tRNA splicing endonuclease subunit 2)
- ADRB2 (adrenoceptor beta 2)
- PDLIM1 (PDZ and LIM domain 1)
- SPAG4 (sperm associated antigen 4)
- COPS5 (COP9 signalosome subunit 5)
- HYOU1 (hypoxia up-regulated 1)
- NARS2 (asparaginyl-tRNA synthetase 2, mitochondrial)
- F13A1 (coagulation factor XIII A chain)
- RTN2 (reticulon 2)
- ALG8 (ALG8 alpha-1,3-glucosyltransferase)
- AMMECR1 (AMMECR nuclear protein 1)
- IGF2BP2 (insulin like growth factor 2 mRNA binding protein 2)
- SLC25A13 (solute carrier family 25 member 13)
- UBXN2B (UBX domain protein 2B)
- STAMBP (STAM binding protein)
- UBE2O (ubiquitin conjugating enzyme E2 O)
- TLCD3A (TLC domain containing 3A)

Decreased expression (17):
TIMM17B, FAIM, RXYLT1, SPRED2, MSMO1, FPGS, NPDC1, HLA-A, FUT3, NUSAP1, ASCC1, KRT14, ZNF189, RHOH, DSG2, CSRNP3, MELK
